Organism: Rattus norvegicus
Source: Enrichr library DrugMatrix
Set type: genes differentially expressed in rat or human cells and tissues after a compound
Resource: https://ntp.niehs.nih.gov/drugmatrix/

Up-regulated or higher (349):
Abt1, Acaa1b, Acadl, Acads, Acat1, Acp2, Acss2, Acta2, Actl6a, Acyp1, Adora3, Agrn, Akr1a1, Akr7a3, Alas2, Amfr, Anapc11, Ankrd10, Anxa1, Apoe, Araf, Arl6ip5, Aspa, Atp1b1, Atp5f1a,
Atp5f1c, Atp5mc1, Atp5mf, Atp6v0b, Atp6v0e2, Atp6v1f, Atp6v1h, B3galnt1, Baz1b, Bckdhb, Bex3, Bnip3l, Bola1, Bri3, Bsg, Btg2, Calb1, Cavin2, Cdc50a, Cdipt, Cdo1, Cebpd, Chchd3, Chchd4, Chkb,
Chrac1, Chst10, Cib1, Clcnka, Clk4, Cln6, Clpx, Cmbl, Cmtr1, Cnn3, Cnppd1, Comtd1, Cops4, Cops6, Cox19, Cox7b, Crb3, Creg1, Cryab, Crym, Ctsf, Ctsh, Cul3, Cxcl12, Cyp2e1,
Dcn, Ddi2, Decr1, Defb1, Dennd6a, Depp1, Derl1, Diaph1, Dis3l, Dnajc15, Dohh, Dpp4, Dpp7, Dram2, Dus1l, Dync1li2, Echdc2, Eef1b2, Eif2s1, Eif5, Elovl1, Emc3, Epb41l5, Erlin1, Espn,
Exosc4, Ezr, Fahd2a, Fam120a, Fam98a, Fbl, Fbxo9, Fbxw5, Fcgrt, Fmc1, Fos, Ftcd, Fuca1, Fuom, Fxyd2, Gbe1, Gchfr, Ggh, Glod5, Glrx3, Glyatl2, Gnmt, Gpx3, Grhpr, Grpel1,
Gsta2, Gsta3, Gstp1, Gstt3, Guk1, H1f0, Haao, Hadh, Hddc2, Hmga2, Hmox1, Hsd17b10, Hspa5, Ibsp, Ier2, Igfbp2, Ikzf5, Immt, Inhbe, Inmt, Isyna1, Itm2c, Itpa, Ivd, Jun,
Kcna2, Kcnt1, Khk, Pnp, Kmt2b, Lage3, Lamtor2, Lamtor4, Ldha, Ldhal1, Lgalsl, Lias, Lmbrd1, Ltap1, Lypla1, Lyz2, Macrod1, Manbal, Mcrip2, Me1, Med1, Med21, Mgmt, Mgst1, Mif,
Mpnd, Mrpl16, Mrpl28, Mrpl32, Mrpl9, Mrps23, Mrps33, Mrps35, Mrps7, Msrb1, Mtarc2, Mtmr11, Nap1l4, Nat8f3, Naxd, Naxe, Ncbp1, Ndufb8, Ndufv2, Nedd8, Nfe2l2, Nit2, Nme2, Nr1h3, Ntmt1,
Nudt14, Odc1, Oplah, Osgin1, Pacc1, Park7, Paxx, Pbld1, Pdcd2, Pecr, Per1, Pfdn1, Pfdn5, Pgap6, Pitpnb, Pklr, Pmpca, Pmvk, Popdc2, Ppie, Ppp1r1a, Ppp2cb, Prpf4b, Prph, Psma4,
Psma5, Psmb3, Psmb4, Psmb7, Psmc2, Psmc4, Psmd12, Psmd5, Psme1, Purb, Pxmp2, Rab17, Rab29, Rarres2, Rbbp7, Rbis, Rbm8a, Ren, Rexo2, Rfc1, RGD1565157, Rgs2, Rhcg, Rpl12, Rpl32,
Rpl35a, Rpl39, Rps10, Rps11, Rps15, Rps17, Rps20, Rps3a, Rps6, Rpsa, Rsrc2, Rtl8a, S100a4, Sae1, Samm50, Sar1b, Sccpdh, Scoc, Sdhb, Selenbp1, Selenoh, Septin4, Sert1, Sertad1, Slc19a1,
Slc22a1, Slc22a12, Slc22a18, Slc25a25, Slc6a8, Slc9a3, Smad5, Snn, Snrnp27, Sod1, Son, Sparcl1, Spcs3, Spp1, Sptlc1, Srsf5, St3gal5, St3gal6, Stard10, Stn1, Stx5, Sult1a1, Sult1c2a, Swi5, Tacr1,
Tagln2, Tbca, Tfam, Tff3, Tfrc, Tgoln2, Timm13, Timm8a1, Tmed7, Tmem134, Tmem176a, Tmem205, Tmem223, Tmem256, Tmem50a, Tmub1, Tollip, Tpd52l2, Trap1, Trappc6a, Trim28, Trim35, Tsc22d1, Tsku, Tst,
Ttc1, Txndc12, Txndc15, Tyrobp, Ubl3, Ugdh, Umod, Uqcc2, Uqcrc2, Uqcrh, Urm1, Urod, Use1, Usp3, Vegfa, Vps51, Washc3, Wfdc2, Xylb, Yipf1, Yrdc, Zdhhc16, Zfand6, Zfp36l1

Down-regulated or lower (251):
Rab11b, Cux1-ps1, Sephs2, Txnip, Micos10, Rpl10, Ndufa5, HIAT1, Timm23, Sec23b, Hspe1, Galnt11, Golga7, Cotl1, Anp32e, Prdx1, Hfe, Cndp1, Cryz, Perp, Cyb5a, Dgkg, RT1-Da, Snw1, Hao2,
Hipk1, Rpl6, Igfbp5, Rraga, Spp2, Nme1, Dock8, Txn1, Lamp2, Oxa1l, Slc25a10, Coa5, Atp6v1a, Osbpl9, Mrfap1, Ccni, Atp5pb, Glb1, Rnf5, Dstn, Rnasek, Nrep, Btbd2, Tubb4b, Acaa2,
LOC103690178, Pyroxd2, Tln1, Cltrn, Myh9, Ces1c, Lrpap1, Selenop, Thada, Stat2, Wsb2, Commd9, C17h6orf62-ps1, LOC120102456, Rab5if, P4hb, Ppp2ca, Abhd14b, Sesn1, Mxd4, Stmn1, Hibadh, Dhtkd1, Sdhd, Fbp1,
RGD1561181, Nisch, Cth, Slc37a4, Tubb5, Atp5mc2, Hnmt, Folr1, Cdc42, Slc7a9, Gclc, Glmp, Adi1, Cope, Pgrmc1, Cmpk1, Apcs, Slc25a3, Lrp2, Cideb, Ppp2r1b, Cc2d1b, RGD1564906, Cd63, Degs1,
Ccdc47, Vdac2, Pex1, Map2k1, Pabir1, Sec11a, Ltbp4, Ndufb10, C10h5orf15, Tpt1, Atad1, Dynll1, C1qbp, Ivns1abp, Sdcbp, Eif4a1, Rfk, Fads1, Rida, Epcam, Gdi2, Bkgd, Pdk2, Fbxw11, Psma1,
Sptbn1, Tmlhe, Rmnd5a, Ndel1, Pgk1, Igsf11, Dio1, Bzw1, Pgam1, Prkar2a, Npm1, Maf1, Slc4a4, Slc7a7, Dennd5a, Ndrg1, Plekhb2, Dusp7, Gatm, Hmgn1, Slc7a12, Nedd4, Clk2, Vps29, Comt,
Anp32a, Krt7, RGD1565889, Rhoa, Ripk4, Cxxc5, Kifap3, Prdx2, Cltc, Cyp51, Clp1, Psmb10, Timm17a, Tpp1, Arf4, Tceal9, Hspa8, Ttyh3, Rnf10, Acsm2, Maf, Tpm4, Hsbp1, Smpd1, Palm2akap2,
Ddc, Psat1, Wbp2, Cfl1, Ndufb11, Acy1, Hand1, Acox1, Chd1l, Dcxr, Acadm, Atp6ap2, Hp1bp3, Canx, Psph, Slc38a2, Snx6, Snx3, Rheb, Pcbp1, Myadm, Tns1, Cox5a, Phb2, Ctbp1,
Hnrnpk, Ppp1cc, Sparc, Dlat, Ddx27, Anpep, Copa, Prelid1, LOC685548, Aldh6a1, Prodh2, Gabarap, Rps19, Plac8, Tmed2, Fth1, Stard7, Nherf1, Egln1, Sc5d, Crtap, Acadvl, Tram1, Sypl1, Cycs,
Idh3g, Mpst, Cisd1, Agtrap, Ddx6, Pck1, Kiaa1191, Higd2a, Hoga1, Sostdc1, Btbd1, Nnt, Rere, Tmem204, Pllp, Calm3, Col4a1, Atp1b3, G6pc1, Psmd4, Cs, Slc3a1, Agxt2, Slc27a2, Ak3,
Bcap31

Gene list: Cobalt(II) Acetylacetonate-100 mg/kg in Corn Oil-Rat-Kidney-3d
